Set: Almonertinib (mesylate)_LOX-IMVI
Species: Homo sapiens
Database: Harmonizome dataset Tahoe Therapeutics Tahoe 100M Perturbation Atlas
Description: Almonertinib (mesylate) perturbation in LOX-IMVI cell line (Tahoe Therapeutics)
Set type: drug perturbation
Association: gene-drug perturbation associations by differential expression of gene following drug perturbation
Measurement: gene expression by RNA-seq

Increased expression (100):
DTNA, RPS6, RPS12, MT2A, RPS3, RPL26, RPL23, GAPDH, EEF1A1, HSP90AA1, RPL37A, RPS8, NUP58, HSP90AB1, RPL5, RPL35A, RPS2, MYH9, RPLP2, TPT1, RPS17, TPM3, PTMA, RPL11, HMGA1,
YBX1, MKI67, ERO1A, HSPA8, RPL12, ZNF292, ASPH, RPL13A, PPP1R15A, MSN, EIF3A, HNRNPA2B1, PSMD14, RPL9, MCTP1, FOSL1, RPS19, RASA2, RPL35, RPL17-C18orf32, VEGFA, PPP3CA, RPS13, RPS18, RPS29,
RPL6, TFRC, EEF1G, RPL3, NAP1L1, BNIP3, RACK1, RPL7, RPL21, RPS23, RPL36, SET, EEF2, RPS10, KHDRBS3, CENPF, CORO1C, PFN1, RPL7A, HSP90B1, KTN1, POTEF, RPL38, RPL34, RPL8,
RTN4, RABGEF1, HIVEP2, P4HB, RPS25, NCKAP1, ARGLU1, TRA2B, DNAJC5, RPL36A, FTH1, MYL6, B2M, ANKRD11, TEX10, EIF4B, CUL3, HNRNPA1, SPRED1, RPS7, EPB41L2, SLC2A3, RRM2, FLNA, RPL28

Decreased expression (100):
- MMP12 (matrix metallopeptidase 12)
- VIM (vimentin)
- PLEKHA5 (pleckstrin homology domain containing A5)
- PRKG1 (protein kinase cGMP-dependent 1)
- LSAMP (limbic system associated membrane protein)
- CD109 (CD109 molecule)
- DST (dystonin)
- SLC8A1 (solute carrier family 8 member A1)
- CALM1 (calmodulin 1)
- EFNA5 (ephrin A5)
- GPC6 (glypican 6)
- ADAMTS6 (ADAM metallopeptidase with thrombospondin type 1 motif 6)
- ABL2 (ABL proto-oncogene 2, non-receptor tyrosine kinase)
- PTCHD4 (patched domain containing 4)
- NF1 (neurofibromin 1)
- HDAC9 (histone deacetylase 9)
- EGR1 (early growth response 1)
- FN1 (fibronectin 1)
- FOXP1 (forkhead box P1)
- JMJD1C (jumonji domain containing 1C)
- ERRFI1 (ERBB receptor feedback inhibitor 1)
- AHNAK (AHNAK nucleoprotein)
- SCD (stearoyl-CoA desaturase)
- SLC38A2 (solute carrier family 38 member 2)
- USP34 (ubiquitin specific peptidase 34)
- LIMS1 (LIM zinc finger domain containing 1)
- SBF2 (SET binding factor 2)
- EIF4G3 (eukaryotic translation initiation factor 4 gamma 3)
- ALCAM (activated leukocyte cell adhesion molecule)
- PABPC1 (poly(A) binding protein cytoplasmic 1)
- TXNIP (thioredoxin interacting protein)
- ERBIN (erbb2 interacting protein)
- FRMD6 (FERM domain containing 6)
- JUN (Jun proto-oncogene, AP-1 transcription factor subunit)
- RUNX1 (RUNX family transcription factor 1)
- BTG1 (BTG anti-proliferation factor 1)
- RBMS1 (RNA binding motif single stranded interacting protein 1)
- ABCA1 (ATP binding cassette subfamily A member 1)
- AKAP12 (A-kinase anchoring protein 12)
- MBD5 (methyl-CpG binding domain protein 5)
- MAP3K20 (mitogen-activated protein kinase kinase kinase 20)
- REV3L (REV3 like, DNA directed polymerase zeta catalytic subunit)
- TXNRD1 (thioredoxin reductase 1)
- KYNU (kynureninase)
- TRIO (trio Rho guanine nucleotide exchange factor)
- P4HA1 (prolyl 4-hydroxylase subunit alpha 1)
- NTM (neurotrimin)
- TMPRSS15 (transmembrane serine protease 15)
- RAI14 (retinoic acid induced 14)
- IFI16 (interferon gamma inducible protein 16)
- FMNL2 (formin like 2)
- SMURF2 (SMAD specific E3 ubiquitin protein ligase 2)
- BPTF (bromodomain PHD finger transcription factor)
- TRPS1 (transcriptional repressor GATA binding 1)
- CACNA2D1 (calcium voltage-gated channel auxiliary subunit alpha2delta 1)
- HAS2 (hyaluronan synthase 2)
- ANO6 (anoctamin 6)
- FTL (ferritin light chain)
- MAGI2 (membrane associated guanylate kinase, WW and PDZ domain containing 2)
- CDK6 (cyclin dependent kinase 6)
- PHACTR1 (phosphatase and actin regulator 1)
- BRIP1 (BRCA1 interacting DNA helicase 1)
- APBB2 (amyloid beta precursor protein binding family B member 2)
- ADAMTS1 (ADAM metallopeptidase with thrombospondin type 1 motif 1)
- VDAC1 (voltage dependent anion channel 1)
- BIRC6 (baculoviral IAP repeat containing 6)
- LIMCH1 (LIM and calponin homology domains 1)
- NABP1 (nucleic acid binding protein 1)
- FNDC3B (fibronectin type III domain containing 3B)
- MYO9A (myosin IXA)
- AKT3 (AKT serine/threonine kinase 3)
- RCAN1 (regulator of calcineurin 1)
- UBC (ubiquitin C)
- ANKRD28 (ankyrin repeat domain 28)
- TLE4 (TLE family member 4, transcriptional corepressor)
- TANC2 (tetratricopeptide repeat, ankyrin repeat and coiled-coil containing 2)
- MARCKS (myristoylated alanine rich protein kinase C substrate)
- ATRX (ATRX chromatin remodeler)
- C2CD2 (C2 calcium dependent domain containing 2)
- DIAPH2 (diaphanous related formin 2)
- SAMD3 (sterile alpha motif domain containing 3)
- CAMK2D (calcium/calmodulin dependent protein kinase II delta)
- IGF2BP3 (insulin like growth factor 2 mRNA binding protein 3)
- PTPRK (protein tyrosine phosphatase receptor type K)
- MAP4 (microtubule associated protein 4)
- SUPT3H (SPT3 homolog, SAGA and STAGA complex component)
- NPC1 (NPC intracellular cholesterol transporter 1)
- BRWD1 (bromodomain and WD repeat domain containing 1)
- EMP1 (epithelial membrane protein 1)
- CDC42BPA (CDC42 binding protein kinase alpha)
- MDM2 (MDM2 proto-oncogene)
- MSR1 (macrophage scavenger receptor 1)
- MAP3K7CL (MAP3K7 C-terminal like)
- SMG6 (SMG6 nonsense mediated mRNA decay factor)
- ZFP36L1 (ZFP36 like 1 zinc finger CCCH-type)
- ZCCHC7 (zinc finger CCHC-type containing 7)
- TENM2 (teneurin transmembrane protein 2)
- HSPA5 (heat shock protein family A (Hsp70) member 5)
- OSMR (oncostatin M receptor)
- BNC2 (basonuclin zinc finger protein 2)
